Organism: Homo sapiens
Source: Enrichr library Drug Perturbations from GEO
Set type: genes differentially expressed after treatment with a drug or compound
Resource: http://www.ncbi.nlm.nih.gov/geo/

Up-regulated or higher (306):
ADAM9 ADI1 AHCY ALDH1A3 ALDH3A1 ANXA2 AP2M1 APOL1 APOO AQP5 ARF1 ARPC2 ARPC3 ATP1B1 ATP5F1B ATP5F1E ATP5ME ATP5MJ ATP5PB ATP5PD ATP5PF ATP5PO ATP6V0B ATP6V1F BEX3
BLVRB BNIP3 BTG1 BZW1 C11orf58 CALM1 CCT2 CETN2 CHCHD2 CIRBP CKMT1A CLDN7 CLIC1 CNBP CNIH1 CNOT7 COPS5 COX4I1 COX5A COX5B COX6B1 COX7B COXFA4L2 CSNK2B CST3
CYC1 CYP1A1 CYP1B1 DAZAP2 DCTPP1 DSTN DYNLT3 ECHS1 EEF1B2 EIF3H EIF3I EIF3M EIF4A3 EIF4H EIF6 ELOB EMC7 ENO1 ERH FAU FBL FGFBP1 FKBP3 FNTA FTL
FUCA1 GABARAP GADD45A GALNT1 GCLM GDI2 GHITM GJB5 GLRX GSTP1 H2AC18 H3-3B HDAC2 HDGF HINT1 HLA-A HLA-DQA1 HLA-DRA HLA-DRB1 HLA-J HMGN3 HNRNPA1P10 HNRNPAB HSD17B12 HSD17B2
HSP90AA1 HSP90AB1 HSPA1A HSPA8 HSPD1 HSPE1 IARS1 ID1 ID2 ID3 ID4 IFRD1 IGFBP2 IGFBP6 IMPA2 KIF5B KLK10 KRT14 KRT17 KRT18 KRT5 KRT6A KRT6B LDHA LEPROT
LGALS3 LGALS7B LOC100129361 LOC728825 LRP10 LYPLA1 METTL9 MIF MINDY3 MIR1244-3 MORF4 MORF4L2 MPZL2 MRPL33 MRPS7 MT1H MTCH1 MTCH2 MYL12A MYL12B NAA50 NDRG1 NDUFA1 NDUFA13 NDUFA3
NDUFA8 NDUFB11 NDUFS6 NHP2 NME1 NQO1 NUCLEOLIN OAZ1 OCA2 ODC1 PABPC3 PARK7 PCNP PDCD10 PDHB PDIA3 PGAM1 PGD PLAC8 PLP2 POLR2E POLR2J2 PPP1CA PRDX1 PRDX2
PRKAR1A PRMT1 PSMA1 PSMA3 PSMA7 PSMB1 PSMB2 PSMB3 PSMB4 PSMB7 PSMC5 PSMD8 PSME2 PTGES3 PTMAP5 PTS PYCARD RAB25 RAB38 RAB5IF RABGGTB RACK1 RAD23B RAN RARS1
RBX1 RLIM RNF11 RPL13 RPL14 RPL17 RPL18AP3 RPL19 RPL22 RPL23A RPL27 RPL29 RPL34 RPL35 RPL36 RPL36A RPL5 RPL6 RPL8 RPL9 RPLP0P6 RPLP1 RPLP2 RPN1 RPS13
RPS14P3 RPS15 RPS16 RPS18 RPS23 RPS3 RPS8 RPS9 RTRAF S100A10 S100A11 S100A14 S100A4 S100A7 S100A8 S100A9 SDC1 SEC31B SECTM1 SEPHS2 SERBP1 SERPINB1 SERPINB13 SERPINB2 SERPINB4
SERPINB5 SETP4 SF3B5 SFN SLC25A6 SLC3A2 SLC7A5 SLIRP SNRPB SNRPD2 SNRPF SNRPG SPAG7 SPCS1 SPINT2 SPRR1A SPRR1B SPRR3 SRP54 STRAP SUMO2 TAGLN2 TALDO1 TCN1 TIMM8B
TMEM126B TMSB10 TPI1 TRMT5 TSPAN13 TSPO TSPYL1 TUBA1B TUBA1C TUBB3 TUBB4B TXN TXNRD1 U2AF1 UBA52 UBD UBE2E1 UBL5 UFC1 UGT1A10 UGT1A4 UQCR10 UQCR11 UQCRB UQCRC2
UQCRQ VBP1 VDAC2 VPS4B YWHAQ ZNF706

Down-regulated or lower (294):
RPL24 DPP8 WFDC2 COMMD8 LAMB3 NDUFB5 SDCBP ATP1B3 IGFBP3 BTF3 KRT19 DEK RSAD2 RPS4X CCN2 CDH1 DAD1 IFIT3 AHNAK PNRC2 HACD2 BHLHE40 DDX60 UBC RPS2
PDCD4 TBCA RAC1 ROBO1 PDZK1IP1 TRIM8 SCEL TOB1 CXCL2 TNFRSF21 UBA1 SGK1 DEFB4A CSTF3 RPL32 ATP5F1A FAM13A ATP1A1 CCDC90B WDR82 CEBPB NFE2L2 MFSD1 GJA1 PTPRZ1
RHOC GPD1L AGR2 SAA2 SELENOP KIAA0513 DHCR24 CYP4B1 EPCAM RPL37A JAK1 CALM2 ARL6IP5 NBPF10 ADNP TSC22D1 TNS3 AP3S1 GPNMB NARS1 FNDC3B CRYBG1 GNG5 BASP1 SLC35E2B
TGFBI PLK2 CP PLPP1 HCAR3 PLS3 CAV1 SLPI KLHDC2 ANXA4 ITM2B ATF4 TUBA1A MALL PYGB PALLD ABCD3 CEL MYO5C CLTC TNFSF10 COPB1 RPL13AP6 MAN2A1 LGALS3BP
SIK1 GAPDH RPS20 PDLIM1 LAP3 PSAP SLC6A14 GALNT7 CSTB ACTG1 TM9SF3 PRSS23 FTH1 XBP1 PSMA6 NOMO2 ENAH SELENBP1 LCN2 NOTCH2NLA SCAF8 TMEM45A CHST15 SLC34A2 EIF4A2
CSTA VPS35 CD74 ALDH9A1 COX6C HMGB1 SLC5A3 ERGIC2 GOLM1 BPGM HIF1A ARF4 CD81 LAMTOR3 AHNAK2 PSCA TMEM131 CXCL6 MSN ALCAM MORF4L1 S100A2 FTH1P5 PABPC1 GPX1
SDC4 AKR1B1 SARAF CXCL8 SRP9 PTTG1IP RPL15 NPM1 NPTN CYP2B7P SOD2 EEF1G SOBP RCBTB2 VIM COX7A2 SP3 BPIFA1 CDK2AP1 BAG3 CAB39 KRT15 CPD IFIT1 EEF1A1
LBH ANXA1 IFITM1 SETD1B NAV2 PACSIN2 PLXNB2 TMT1A AKR1C1 ACTN4 NBPF15 CXCL10 CLCA2 ST6GALNAC2 OASL EEF1A1P9 ZDHHC7 CXCL1 PTGS2 MMP10 NDUFB6 ADM HNRNPA2B1 TMSB4X MARCKS
DHRS9 IER3 ITGAV H3P6 FNBP1L TMEM258 CYP2B6 RPS15A B2M SCPEP1 TMEM123 SERPINB7 EPHX1 CTSH CTSB CCL20 SPG11 DYNC1H1 RPL30 RPL21 FAT1 PIGR CYFIP1 ELF3 IFI44
DDX5 S100A6 CLEC2B CXADR EFNA1 RARRES1 COX7C SEL1L3 RPL41 GPRC5A ARL8B PROM1 TNFAIP2 DPYD IDH1 TIPARP PLAU TMA7 IGFBP7 OSBPL9 CEACAM6 SERPINA3 S100P SLC38A2 RND3
FAM3C LAPTM4A RPL39 LITAF PNRC1 RAB11FIP1 LIMS1 MT1E MT1HL1 ENTPD3 DST SLC39A6 MKNK2 BIRC2 GSN STOM IFIT2 PTHLH ALDH2 CFHR1 MMADHC CD24 CORO1C SOX4 RPL7
CLEC7A TAX1BP3 ALDH1A1 EFEMP1 RPS27 CTSC EPHA2 ARHGEF3 YWHAB FN1 PODXL EPAS1 TPT1 CREG1 TMPRSS4 PTPRK TM4SF1 ISG15 PPP1CC

Gene list: HYPOCHLOROUS ACID 24341 human GSE11630 sample 3200
Study: GSE11630
